BRD-K16189898_CHIR-99021_SKBR3_3_h_10_um
Homo sapiens, Harmonizome dataset LINCS L1000 CMAP Signatures of Differentially Expressed Genes for Small Molecules

Set type: small molecule perturbation
Association: gene-small molecule associations by differential expression of gene following small molecule perturbation
Measurement: gene expression by L1000 assay

Increased expression (49):
TUBB2A CALR ADGRA3 KLF10 NR4A3 HIC2 MXRA5 AMD1 LEF1 TICAM1 COLEC12 MLF1 NLGN4X PDGFC AEBP1 KIF5B ABL1 CTSK CRY1 PLAC8 SPON1 PALLD PRAME 1060P11.3 SERPINB2
COBL ETS2 THBS1 PRR7 GNAS ID1 SLC39A8 ENPP2 IL13RA2 XIST SFN EDNRB ESR1 FASTKD5 COL18A1 H2BC8 NUP58 HLA-DQB1 CELF2 ZNF468 CXCR4 HLA-DQA1 SLC27A2 NRIP1

Decreased expression (50):
ALOX5, APOE, BASP1, BCL6, C2CD5, CA12, CCNB2, CD58, CDKN1B, CHI3L1, CLU, CST7, CSTA, DENND2D, DEPP1, GABRP, GLS, GPI, GRB7, GSTM3, HILPDA, HK2, IGFBP5, IGL, JAG1,
KANK1, KRT17, LGALS3, MAT2B, MMD, MXRA7, NETO2, NTRK2, OPN3, PEG10, REEP5, SCGB2A2, SLC2A6, SLC38A1, SMAD3, SORL1, SOX9, SRGN, STAR, TANK, TBC1D31, TM4SF1, TNS3, UCHL1, ZBTB38
